# Balsalazide (sodium hydrate)_NCI-H2347

Organism: Homo sapiens
Source: Harmonizome dataset Tahoe Therapeutics Tahoe 100M Perturbation Atlas
Set type: drug perturbation
Association: gene-drug perturbation associations by differential expression of gene following drug perturbation
Measurement: gene expression by RNA-seq

Balsalazide (sodium hydrate) perturbation in NCI-H2347 cell line (Tahoe Therapeutics)

Increased expression (100):
TSC22D2 NDRG1 TRIO ERO1A ELL2 RNF145 UBA6 ADAM9 FNDC3B GPRC5A ASPH KMT2E CCNL1 CTNNB1 BHLHE40 VEGFA MAP4K5 MSN FAM13A PABPC1 POTEF TFG COPA EZR MARCHF6
MYH9 FAM3C RBPJ FXR1 PCBP2 GRB10 DYRK1A FHIP1A DUSP10 DHX15 RBM39 ITGB1 PTK2 BNIP3L MYO5B SLMAP USP3 KDM6A MYO6 WAC RICTOR CDC73 NPEPPS EIF4G2 ATP13A3
YTHDC1 SEMA3B CDK17 ARHGAP29 MAL2 SREK1 UGCG DHX9 MAP4K4 STRN3 PUM1 MACF1 SPAG9 NAMPT NUP58 ANXA5 APLP2 MBOAT2 RHOA UBR5 MIER1 GPCPD1 NR3C1 TPM3 HELZ
PTPN12 B4GALT5 EEF1A1 QKI SMURF2 PLEC DTNA ZNF292 UBE2E1 ITCH NCKAP1 PPARD CAPZA2 CLIP4 CORO1C NFKB1 EEF2 IGFBP3 RIOK3 MATR3 SPTBN1 NR3C2 RLF TP53BP2 FOSL1

Decreased expression (100):
- GAPDH (glyceraldehyde-3-phosphate dehydrogenase)
- ACTG1 (actin gamma 1)
- TPT1 (tumor protein, translationally-controlled 1)
- TMSB10 (thymosin beta 10)
- FTL (ferritin light chain)
- PTMA (prothymosin alpha)
- LPP (LIM domain containing preferred translocation partner in lipoma)
- RPL35A (ribosomal protein L35a)
- RPL34 (ribosomal protein L34)
- EXT1 (exostosin glycosyltransferase 1)
- FBXO32 (F-box protein 32)
- RPLP1 (ribosomal protein lateral stalk subunit P1)
- EIF1 (eukaryotic translation initiation factor 1)
- HSP90AA1 (heat shock protein 90 alpha family class A member 1)
- RPL23 (ribosomal protein L23)
- IFI6 (interferon alpha inducible protein 6)
- S100A6 (S100 calcium binding protein A6)
- TMSB4X (thymosin beta 4 X-linked)
- RPS8 (ribosomal protein S8)
- IFI27 (interferon alpha inducible protein 27)
- LIMCH1 (LIM and calponin homology domains 1)
- IFI16 (interferon gamma inducible protein 16)
- EFNA5 (ephrin A5)
- VCL (vinculin)
- ISG15 (ISG15 ubiquitin like modifier)
- SQSTM1 (sequestosome 1)
- RPL9 (ribosomal protein L9)
- S100A10 (S100 calcium binding protein A10)
- RPS13 (ribosomal protein S13)
- RPS23 (ribosomal protein S23)
- RPLP2 (ribosomal protein lateral stalk subunit P2)
- RPS24 (ribosomal protein S24)
- FBXO34 (F-box protein 34)
- PARP14 (poly(ADP-ribose) polymerase family member 14)
- GNAS (GNAS complex locus)
- RACK1 (receptor for activated C kinase 1)
- RPL37 (ribosomal protein L37)
- RPL37A (ribosomal protein L37a)
- ZSWIM6 (zinc finger SWIM-type containing 6)
- RPS25 (ribosomal protein S25)
- FN1 (fibronectin 1)
- RPS19 (ribosomal protein S19)
- RPS29 (ribosomal protein S29)
- RPL30 (ribosomal protein L30)
- ITGA2 (integrin subunit alpha 2)
- RPLP0 (ribosomal protein lateral stalk subunit P0)
- HLA-B (major histocompatibility complex, class I, B)
- SOX4 (SRY-box transcription factor 4)
- CCND1 (cyclin D1)
- RPL12 (ribosomal protein L12)
- RPL19 (ribosomal protein L19)
- CSTB (cystatin B)
- RPS3 (ribosomal protein S3)
- ARHGAP5 (Rho GTPase activating protein 5)
- PALLD (palladin, cytoskeletal associated protein)
- CANX (calnexin)
- RPL8 (ribosomal protein L8)
- SAMD4A (sterile alpha motif domain containing 4A)
- RPS12 (ribosomal protein S12)
- ARHGAP20 (Rho GTPase activating protein 20)
- RPS27A (ribosomal protein S27a)
- FNIP1 (folliculin interacting protein 1)
- TPM4 (tropomyosin 4)
- RPL11 (ribosomal protein L11)
- RPL31 (ribosomal protein L31)
- EEF1D (eukaryotic translation elongation factor 1 delta)
- RPS6 (ribosomal protein S6)
- RPS17 (ribosomal protein S17)
- MYO1E (myosin IE)
- TTC3 (tetratricopeptide repeat domain 3)
- RPS16 (ribosomal protein S16)
- RPL32 (ribosomal protein L32)
- IFIH1 (interferon induced with helicase C domain 1)
- AP3B1 (adaptor related protein complex 3 subunit beta 1)
- HLA-E (major histocompatibility complex, class I, E)
- ALCAM (activated leukocyte cell adhesion molecule)
- BZW1 (basic leucine zipper and W2 domains 1)
- IFITM3 (interferon induced transmembrane protein 3)
- RPL15 (ribosomal protein L15)
- RPL27A (ribosomal protein L27a)
- CEP350 (centrosomal protein 350)
- GOLGB1 (golgin B1)
- MAP3K13 (mitogen-activated protein kinase kinase kinase 13)
- ARL6IP1 (ARL6 interacting reticulophagy regulator 1)
- WSB1 (WD repeat and SOCS box containing 1)
- RPL26 (ribosomal protein L26)
- COXFA4L3 (cytochrome c oxidase associated subunit FA4L3)
- RPS10 (ribosomal protein S10)
- IFITM1 (interferon induced transmembrane protein 1)
- TBCA (tubulin folding cofactor A)
- WARS1 (tryptophanyl-tRNA synthetase 1)
- ARHGEF3 (Rho guanine nucleotide exchange factor 3)
- RPS14 (ribosomal protein S14)
- RPS20 (ribosomal protein S20)
- CAVIN1 (caveolae associated protein 1)
- RPS21 (ribosomal protein S21)
- VIM (vimentin)
- HLA-A (major histocompatibility complex, class I, A)
- CDK13 (cyclin dependent kinase 13)
- RPS27 (ribosomal protein S27)
